Organism: Homo sapiens
Source: Harmonizome dataset DeepCoverMOA Drug Mechanisms of Action
Set type: drug perturbation
Association: gene-small molecule associations by differential expression of gene following small molecule perturbation
Measurement: protein expression by mass spectrometry

High expression (99):
NR1D2 PHPT1 DMD PDE5A ENTPD7 ABHD2 CGNL1 CYP24A1 AGRN CEP290 MACIR DST KIAA0586 TRIB3 SLC6A8 MARCHF7 PLGRKT FAM171A1 UPP1 SREBF1 TPGS1 KLK6 R3HDM4 HSPA14 OGFOD2
RABEP2 SERPINE1 AMMECR1L CNST CPE TRIM62 ALK PSIP1 SPDL1 LIPE TSPAN3 C15orf61 SLC25A44 POFUT3 CECR2 RNF17 EHF ONECUT3 NIBAN1 SH2D5 COQ8A HSD11B2 CYP51A1 MLLT1 ISL2
KIAA1191 ZNF175 RNPEPL1 BAG4 PCK2 ANKRD39 GPT2 FICD BBS9 SLC1A3 COQ9 SHB PRELID1 RBCK1 BCOR COL17A1 SUPT3H SCAND1 NAP1L1 CD81 ASTE1 DENND4B SEMA6B NRP1 PHAF1
ELOVL6 ANO8 HAL ADGRF1 SEL1L3 TRAK2 IFITM3 NPHP3 ABHD5 COA4 STMN3 CFAP57 PLIN2 TLE5 SLC67A1 BAIAP2 LRFN4 PRELID3B ATP7A VCF1 GPAT2 LAMC2 ONECUT2 COL14A1

Low expression (100):
TOR4A FADS1 ATP6V1F AZGP1 WLS CLSTN3 TMC4 RNF145 SEC14L1 BTBD8 FAT3 XBP1 CYP1A1 CERCAM GRAMD1A SLC6A6 LYSMD3 XRCC2 COQ5 MCOLN1 NUDT7 TRAM2 ZNF600 PFKFB1 SLC29A2
DUOX1 BLOC1S1 COQ6 TMC6 MSMO1 MIB2 DPY19L2 SORBS1 ZCCHC24 FDFT1 RAB43 C1orf50 SET GAS2L1 CCDC112 GCH1 MICB ALKBH5 PPTC7 TTC7A CAMTA2 FGFBP1 TMEM64 FUNDC1 HBA1
TNFSF9 ECM1 KDM8 TSR2 SERINC1 CHKB NCKAP5L SCD MIIP TSPAN31 KCTD17 ZNF267 LDB1 UNC80 FTL SSNA1 DGAT1 F10 CA8 ENDOV SLC4A11 SLC5A3 DGKQ NME3 AP1S2
TNNC2 FBXO42 GIGYF1 PML SEMA4G ZFAND6 ARG2 REEP3 TMEM175 RAB37 ZNF777 THEMIS2 EIF2B4 DMWD HLA-A NTAN1 CNNM1 EPB41L5 ITPKB NARF GLUL PRR3 MBP MXRA7 KAT14

Gene set: Lixivaptan
Link: https://pubchem.ncbi.nlm.nih.gov/compound/172997
